Ezh2-Mediated Cilium Deconstruction Metastatic GSE112677 1
Mus musculus, Enrichr library RNAseq Automatic GEO Signatures Mouse

Study: GSE112677
Set type: genes differentially expressed between conditions of a GEO RNA-seq study

Up-regulated or higher (250):
Dkkl1, Grhl3, Bicdl2, Clca2, Gm9696, Ppfia3, Wnt7b, Ggh, Gm94, Ace2, Trpm3, Sh3rf2, Ptn, Kplce, Vsig10l, Frem2, Mapre2, Ugt1a1, 6430548M08Rik, Fam124b, Slc6a20a, Scd1, Gjb3, Aadacl2fm1, Add3,
Gm11992, Cldn23, Pou2f3, Hspa12a, Rab11fip1, Ppl, Smagp, Me1, Serpinb7, Agpat4, Hal, Rora, Orm1, Irak2, Polr3g, Krt80, Megf6, Septin8, Ttc39b, Dlg2, Mboat2, Aqp9, Cnfn, Dnase1l3, GM28046,
Erhrt-ps, Srgap2, Fa2h, Prdx5, Slc7a2, Rdh1, Nccrp1, Srcin1, Fut2, Cacna1d, Pcdh20, Abca5, Bcl2l14, Paqr7, Ankrd35, Krt78, Ggct, Klk5, B4galnt2, Adamts17, Gm13169, Kcnd3, Ptk6, Tuba8, Foxi3,
Atp2c2, Mt4, Tmprss11f, Sdr9c7, Hpgds, Elovl1, Cgnl1, Nbeal2, Rasgrp1, Lypd5, Grk3, Serpina12, Kprp, C2cd2, Dbnl, Ptgs1, Flrt1, Lrp4, Cdsn, Acsbg1, Septin5, Evpl, Them5, Tgm5, Ccdc9b,
Kctd12, Dapl1, Atp6v1b1, Skint5, Dgat2, Krt10, Vwa2, Serpinb12, Fut8, Npl, Cobl, Abca12, Gprin2, Serpinb3b, Krtdap, Fdps, Scnn1a, Gata3, Cyp2b19, Pla2g4f, Pnpla1, Mtmr7, Ncam1, Dsc1, Mme,
Gdpd3, AA986860, Tjp3, Homer2, Alox12b, Cyp2j12, Lgr6, D7Ertd443e, Fam25a, Smoc2, Hmgn3, Gadl1, Lipm, Rab27b, Tmem154, Clic3, Tuft1, Acer1, Tesc, Hebp2, Wnt7a, Slc28a3, Klk8, Skint10, Limch1,
Npr3, Sult2b1, Ly6g6e, Il6ra, Aloxe3, Spink5, Sptlc3, Krt1, Nrip3, Slc39a8, Gan, Sema3d, Rab44, Ache, Slc5a1, Cfap57, Ivl, BC067074, Ano7, Spag1, Tprg1, Inpp5b, Clip4, Scnn1b, Plekhn1,
Cyp4f39, Loricrin, Skint9, Fam13a, Slc6a14, Ablim1, Ptpn21, Rab11fip4, Skint6, Gm3654, Card14, Col25a1, Micu1, Oas1f, Synpo2, Nudt17, Elovl6, Arg2, Skint11, Dsg1a, Tgfb3, Gjb5, Fads2b, Krt77, Slc38a4,
Pla2g2f, Asah2, Dmkn, Sphk1, Gdpd2, Ceacam19, Camkk1, Tmprss4, Dab1, Adtrp, Map2, Acsl1, Flg2, Pkib, Mpz, Il36rn, Nptx1, Gm973, Slco3a1, Asprv1, Slc6a19, Calm4, Hrnr, Prob1, Prss35,
Satb1, Fndc9, Sbsn, Nr1d1, Lsr, Far2, Pdlim2, Cgn, Sptssa, Mrgprb11-ps, Prxl2b, Ikzf2, Elovl4, Fcho1, Pdgfa, Cdr2, Tanc1, Ereg, Tlcd3a, Calm5, Wfdc5, Klk11, Nupr1, Endou, Fras1

Down-regulated or lower (250):
Pdlim7, Sptssb, Krt35, Gclc, Fstl1, Pde7a, Gvin2, Mmp11, Krt33a, Ppm1h, Heyl, Serinc5, Hspa2, Sfrp1, Gpr153, Krt31, Krt87, Col12a1, H4c17, Fzd1, Marcksl1, Slc39a10, Adgrl3, Dipk2a, Rnaset2a,
Fhl2, Ret, Rspo1, Xylt1, Id4, Lama2, Plvap, Glcci1, Slit3, Eeig2, Fbn2, Nppc, Pdgfra, Msx1, Fndc1, Spon1, Inhba, Golm1, Mmp2, Krt28, Ccdc80, Nckap5l, Aoc3, Corin, Plxna2,
Gjb2, Gm6644, Pcsk5, Gm27021, Cxxc5, Serping1, Lrrc15, Tspan11, Wnt11, Col6a3, Srgap3, Krt81, Plxna1, Igfbp4, Dkk2, Coch, Adamts4, Fbn1, Tnfaip2, Krt34, Notum, Lrrc75b, Fbln2, Angptl7, Tnc,
Slc4a7, Ppp1r3b, Igfbp7, Lenep, Erc1, Ctbp2, Whrn, Krt86, Gm9923, Zyx, Lgr4, Dio3, Krt6a, Ggt1, Smtn, Thsd1, F5, Dusp10, Gdf10, Pfn2, Pirb, Col15a1, Ntn4, C1qb, Hmgn2-ps1,
Dse, Serpinf1, Bmp6, Chmp4c, Camk4, Osgin1, Stc2, Ntn1, Erdr1x, Jag1, Loxl1, Nckap5, Krtap8-1, Cdk18, Adam19, Tgm2, Mrc1, Lamc3, Klf13, Dnm1, Nid1, Unc5b, Bcl2l11, Gpnmb, Ctsk,
Slc27a6, Barx2, Tpm2, Dusp2, Dnajb13, Cyp1b1, Lurap1l, C1ra, Lepr, Prr9, Lrat, LHFP, Ucp2, Bambi, Cxcl14, Dhrs9, Adgrl1, Pstpip2, Pappa, Pag1, Rnf152, Slc7a8, Sparc, Alx4, Rbp1, Cxcl2,
Slc12a1, Actn1, Hoxc13, Gja1, Foxe1, Slc4a4, Krt75, Dsg4, Heg1, Adamts3, Ttyh3, Wipi1, Ca12, Sema6a, Pappa2, Ttc7b, Plekhg1, Krt27, Masp1, Stra6, Elk3, Cd248, Myo1b, Fads3, Mmp9,
H2bc15, Igsf3, Rnf150, Icosl, Map3k15, Vcan, Tpm1, Ltbp3, Has2, Wif1, Loxl2, Aldh1a3, Fn1, Lrp12, Ldlrad3, Krt25, Htra3, Pdzrn3, Kcnh1, Cry1, Gm10163, Slc1a5, Tchh, S100a3, Ltbp4,
Dsg3, Lox, Pard3b, Aldh1a2, Colec12, Col6a1, Stbd1, Rflnb, Tiam2, Bmp1, Krt71, Nfe2l3, Olfml3, Cd83, Gpc6, Fzd4, Retnla, Anxa3, Col6a2, Alox8, Slc30a1, Ppp1r3c, Tubb6, Ccl2, Selenbp1,
Ccnd2, Plek, Mgat4a, Kalrn, C1s1, Cald1, Fzd5, Dpt, Acta2, Pdgfrb, Slc41a2, Dcn, Rspo4, Nrg1, Pmepa1, Ier5l, Pthlh, Pitpnm3, Scube2, Krt83, Fhod3, Krt73, Id2, Mfge8
